Organism: Homo sapiens
Source: CM4AI KOLF21J CRISPRi Gene Perturbation Atlas, Harmonizome

Up-regulated genes (263):
AASDH ABHD13 ABHD5 ADRA2C AGBL4 AGMO AMT ANGPT1 ANKRD46 ANXA6 ARHGEF17 ARID5A ATAT1 B4GALT7 BGN C16orf96 C1orf35 C1QTNF4 C2orf81 C5orf47 C9orf40 CACNG5 CAPN6 CASP7 CCDC106
CCDC152 CCDC191 CCDC50 CCDC63 CCDC9 CCM2L CCNL2 CD58 CDA CDC25B CDCP1 CDH23 CERS3 CFAP68 CHMP7 CMKLR2 CNNM1 CPNE9 CTBS DCHS2 DCLRE1B DEGS2 DLAT DLG4 DNAJC30
DOHH DOK5 DRC10 DUS2 EDNRA EFCAB11 EFHD1 EFNB2 ELAVL3 ELK1 EML3 ENDOV ERCC4 ERVH48-1 EXOSC4 F8A1 FAAP100 FAM131B FAM174A FAM86B1 FBN1 FCGRT FRG2C FSBP FXR2
GDF11 GGTA1 GLE1 GMEB2 GNG11 GOLT1A GPC1 GPN2 GPR137B GPR160 GPRASP3 H2BC15 HAS2 HGS HHIP HIPK4 HMCES HOMER3 HSD11B1L IFT20 IKZF4 IL11 ILK INO80B IPCEF1
IRF1 ITPRID2 KAT8 KEAP1 KIAA0513 KLHDC9 L3MBTL2 LRCH4 LRFN1 LRRC1 LRRK2 LTB4R LZTS1 MAN2B2 MCEE MEIOC MEOX2 MFSD1 MGLL MLLT11 MLX MLXIPL MMP14 MORN3 MOSPD3
MOXD1 MPPED1 MRPL24 MRPL28 MRPL47 MTCP1 MTNR1A MTSS2 MUC3A MUC4 MYEOV MYO1C MYOCD MZF1 NBPF1 NBPF11 NEDD4 NFATC1 NFKBIZ NKX1-2 NPFFR2 OPN3 OVCH2 PABPC1L PAX7
PCDH18 PCSK4 PCSK6 PDE12 PDSS1 PHF13 PIANP PIEZO1 PITPNM3 PLCD1 PLCG2 PLEKHN1 PLN PLXNA1 PMFBP1 PMS2 PNMA1 POLK POLN PPFIBP2 PRMT2IP PROX1 PRR19 PRR5 PTCD2
PTGER1 RAB3A RASL12 RCBTB1 RERG RHCE RHOD RIMS3 RNF122 RNF166 RPGRIP1 RXRA SACK1H SALL3 SCRN2 SEMA3A SENP3 SGK3 SIRT2 SLC17A9 SLC19A3 SLC1A4 SLC25A14 SLC25A42 SLC38A7
SLC5A8 SLC7A6OS SMCO1 SMIM10 SMIM10L2A SNX21 SPHK2 STAC2 STAMBPL1 STARD9 STYXL1 SYT12 TBC1D17 TBL2 TCEAL3 TEKTIP1 TFPT TGFBR2 TICAM1 TIPE3 TK2 TLCD4 TMEM132A TMEM150C TMEM170B
TMEM240 TMEM91 TNK1 TNN TNRC18 TPRA1 TRIM59 TRIM9 TRPC7 TSNAXIP1 TTBK2 TTC12 TTC7B TTLL6 TTPAL TXNDC16 UBL4A UBOX5 USP27X USP5 VEGFA VGLL3 VWF WDR83 ZMAT5
ZNF189 ZNF277 ZNF283 ZNF30 ZNF324 ZNF362 ZNF438 ZNF484 ZNF513 ZNF669 ZNF707 ZNF737 ZSCAN23

Silenced gene: RPL38
